Organism: Homo sapiens
Source: Enrichr library LINCS L1000 Chem Pert Consensus Sigs
Set type: genes differentially expressed after treatment with a drug or compound
Resource: https://maayanlab.cloud/sigcom-lincs/#/Download

Up-regulated or higher (245):
AAMDC, ABLIM1, ACADM, ACKR3, ADA, ADGRG6, AEBP1, AKAP12, AKR1B10, ALDOB, ALG8, ANG, ANXA6, AP1G2, ARG1, ARGLU1, ASAP2, ASNS, ASPN, AXL, BASP1, BCHE, BEX3, BIRC7, BPHL,
C1QTNF3, CAST, CCN2, CCNI, CD302, CD52, CDC42BPA, CETN3, CHAC1, CHI3L1, CHST15, CLC, CLGN, CLIC4, COL10A1, COL11A1, COL2A1, COL6A1, COL8A2, COL9A2, COMP, CP, CPS1, CRIP2, CRISP3,
CRNN, CSRP1, CYB5A, CYFIP2, CYP4F3, CYTL1, DAAM1, DACH1, DBN1, DCN, DDHD2, DDIT4, DDX3Y, DEFB1, DIP2A, DNAJC12, DPYSL3, DSG1, DUSP22, ECI2, EFHD1, EFNA5, EFNB3, EIF1AY, ELK3,
EMP2, ENPP1, EPHA3, EPYC, ERG, F12, FAM114A1, FBXO2, FBXW12, FKBP11, FKBP1B, FN1, FNBP1L, FRZB, FSD1, FSTL1, FYB1, G0S2, GCH1, GIMAP4, GLRX, GLS, GNAS, GNB5, GNG11,
GPX3, GSAP, GTPBP2, GUCY1A1, HAMP, HAUS2, HBB, HEBP1, HLTF, HMGA1, HMGN5, HNRNPH1, HOXC6, HPSE, HSPB1, IFNAR2, IGFBP1, INHBE, INSM1, ITGA2B, JUND, KCNS3, KDM5D, KHDRBS3, KLHL23,
KRT1, KRT16, KRT7, LAPTM4B, LCK, LEF1, LGR5, LMCD1, LOXL1, LRBA, LRRC15, LTA4H, LTB, LTBP1, MAB21L2, MAP7, MBOAT2, MBP, MEOX1, MLF1, MMD, MMP9, MSH6, MSX1, MT2A,
MTA1, MTHFD2, MYH10, MYO6, NBEAL2, NINL, NNMT, NPIPB3, OARD1, OPHN1, P4HA1, PCDH9, PCK1, PCLO, PCSK1, PDE10A, PDGFRA, PDIA3, PDLIM2, PDLIM3, PDLIM5, PEG3, PFN2, PHGDH, PI3,
PIK3CD, PLA2G2A, PNN, PON2, POU2AF1, PRKACB, PRKAR2B, PRKCI, PRKCQ, PRR11, PRTN3, PRUNE2, RAG1, RAP1GAP, RBFOX2, REXO2, RIPOR2, RNF167, RUFY2, S100A13, S100A14, S100A2, S100A7, S100A9, SCD5,
SCNN1A, SEMA4D, SERPINA1, SFXN3, SHTN1, SLC25A37, SLC35F2, SLC39A14, SLC75A1, SLPI, SLURP1, SMAD1, SNCA, SRGN, SRPK1, SUSD4, TAOK1, TCIM, TES, TFPI2, THBS1, TLR4, TM4SF1, TMEM14A, TMEM165,
TMEM45A, TNC, TNNT1, TPD52, TRAF5, TSPAN4, TUBB2A, TYRP1, UGT2B15, UGT2B17, UROD, USP9Y, VPS13A, WLS, WSB1, XRCC2, ZBTB20, ZNF160, ZNF721, ZNF83

Down-regulated or lower (241):
ABCF2, ACLY, ACO2, ACP5, ADCY1, ADCY9, AFG2B, AK4, AKR1C3, ALDH9A1, ANPEP, APLP2, APOD, ARHGEF3, ATP6AP1, ATP6V1G1, BCAP31, BIK, BMP4, BRPF1, CA12, CA2, CA4, CA9, CADM1,
CAVIN1, CCDC22, CCNG1, CD44, CD74, CDC42EP4, CDK16, CES1, CIB1, CIZ1, CKB, CLTA, CNOT4, COL15A1, COPS2, CORO1C, CRK, CRYAB, CTSH, CXCL11, CYP4B1, CYTH2, DAZAP2, DBI, DCAF10,
DCTN3, DDX21, DEPTOR, DHTKD1, DKK1, DMD, DPP8, DUSP5, EGR2, EIF1AX, EIF2S3, EIF4G1, EIF5, ELOA, ENC1, ENDOG, ETV5, FABP7, FEZ1, FUCA1, FXYD3, GFAP, GLUL, GNA11, GNE,
GPD1L, GPI, GPM6B, GPNMB, GPRC5A, GPX7, GRB2, GSN, GSPT2, GSTP1, GYS1, HCCS, HEXA, HOXB6, HSPD1, HUWE1, IER5, IGBP1, IMP3, IMP4, IPO13, IRAK1, ISG20L2, ITGA6, ITGA7,
ITPKB, ITPRID2, JAK2, KAT6B, KCNJ16, KCTD5, KDM6A, KPNA4, LAMP3, LANCL2, LAP3, LIMA1, LMO4, LRRC59, LTF, MAP1A, MAP4K4, ME2, MED6, MELK, MET, MGLL, MGP, MRPS2, MSMB,
MYBPC1, NACC2, NCLN, NDNF, NEFH, NEU1, NFX1, NKX3-1, NLE1, NLRP2, NME6, NR2F2, NSDHL, OAZ3, PCDHGA3, PEA15, PEBP1, PEX6, PGC, PHLDA1, PIGR, PIP4K2B, PIP5K1B, PITPNC1, PLA2G15,
PLAAT4, PLCB1, PLIN2, PLK2, PMPCA, POLE3, POLR2E, PPARG, PPP1R15A, PQBP1, PSMB3, PTGER4, PTPRZ1, PUDP, RAB5C, RAB9A, RAMP3, RBM34, RBM47, RELB, RETREG2, RFC2, RNF128, RNH1, RPL29,
RSL1D1, SCAND1, SCGB1A1, SFRP1, SFTPA2, SFTPB, SFTPC, SFTPD, SH3GLB1, SLC16A1, SLC1A3, SLC25A5, SLC35A2, SLC35E1, SLC4A4, SLC6A14, SLC6A8, SMC1A, SMYD2, SNAP25, SNRNP25, SNRPD2, SNUPN, SP140L, SPRED2,
SPTBN1, STIMATE, STK17A, STUB1, SUV39H1, TAOK3, TBC1D9B, TCF4, TENT4A, TENT5A, TFCP2, TGFBR2, TMED5, TMEM87A, TMT1A, TNFSF10, TNPO3, TOLLIP, TOMM20, TPSAB1, TPSB2, TRAF3IP2, TRIM22, TRIP13, TSPAN1,
TSPAN6, TTF1, UBA1, UBE2G2, UBQLN2, UFC1, UXT, VBP1, VRK3, WDR74, YME1L1, YWHAH, ZMAT3, ZNF576, ZNHIT3, ZRSR2

Set: BG-1009
